Gene set: LJP005 HS578T 3H-LDN-193189-10
Species: Homo sapiens
Database: Enrichr library LINCS L1000 Chem Pert
Set type: genes differentially expressed after treatment with a drug or compound
Resource: https://clue.io/

Up-regulated or higher (104):
ABAT, ADAMTS1, AHSG, ALDH5A1, AOC1, APOD, AREG, ASS1, ATF3, ATRX, AUTS2, BID, C2CD2L, C3, CADM1, CCL20, CD163, CHMP4A, CLC, CLIC5, CLU, COBL, COL14A1, COLEC11, CP,
CPE, CRABP1, CXCL14, CXCL2, CXCL3, CYP1A1, DMD, DUSP6, EGR1, EPB41L4B, FABP1, FAM107A, FAM171A1, FOLR1, FOS, FOSB, FZD5, GOLGA8A, GOLGA8H, GPC4, GPM6A, GPX3, GSE1, HDGFL3, HERC6,
IFI6, IGFBP1, IGFBP2, IKZF1, ITIH3, ITM2A, KCNH2, KDM5B, LDOC1, LMO3, LRRC17, LTBP1, LTBP3, MAOB, MATN2, MFAP5, NPTX2, NR4A1, NUPR1, OGN, PCK1, PEG3, PLCB4, PLEK, PRKAR2B,
RAB4A, RBP1, RBPMS, RNASE1, RSAD2, RUBCNL, SCGB1D2, SCGB2A1, SDC2, SELENOP, SFRP4, SNHG32, SNX11, SOD2, SORL1, SOX9, SPARCL1, SPON1, SRRM2, STC2, STK26, TFPI2, TMPRSS3, TMSB15A, TNFAIP3,
TSPAN7, WT1, XIST, ZBTB16

Down-regulated or lower (46):
CD99 RGS4 GDI2 TCN1 ITGA6 CBR3 PRCP ADAM10 RIN2 ECM1 SLC39A6 NPY1R MYOF SHC1 ENPP2 POLE2 LY6D RTN1 LYPLA1 SOAT1 TMX1 CALML5 GTPBP8 VCAN MMP7
MBOAT7 TACSTD2 PDE4B CD44 TGFBR2 ID2 RRM2 ALCAM FABP4 TRAPPC3 NR2F6 IFI16 HSPA8 TNFSF10 SLC1A4 SDC1 CAPN2 MYBPC1 MME ANXA2 GATA3
